Organism: Homo sapiens
Source: Enrichr library LINCS L1000 Chem Pert
Set type: genes differentially expressed after treatment with a drug or compound
Resource: https://clue.io/

Up-regulated or higher (61):
ABAT, ABCA1, ABCD3, ACSL5, AKR1C3, AMDHD2, ATF7IP, BET1, BRD3OS, CAPZA2, CAST, CDC14A, CDC42BPA, CDK18, CXCL2, DENND2A, EPHX2, FBXO9, H2BC8, HSPA13, IER3, IGHM, IGHMBP2, IGLV2-23, IMPG1,
ITGB1BP1, ITGB5, KCNK7, KERA, KLHL20, KLRC3, KPNA6, KPNB1, LIMCH1, MAP7D3, MOG, MYLK, MYO1F, NPDC1, OR2W1, PCBD1, PRKG1, PSMD9, PTPRA, RASL10A, RBKS, RPAIN, SDHAF1, SIGLEC8, SMYD3,
SNAP25, SNTB2, SPICE1, SPR, SULT1E1, TAPBPL, TRAM2, YME1L1, YWHAB, ZBTB3, ZNF365

Down-regulated or lower (54):
ABHD5, ADCY2, ADM, ALMS1, ARHGAP19, ASPH, ATP6V1D, ATXN1, B4GALT7, BCR, BPESC1, BRD4, C2orf68, C2orf72, CACNB2, CBFA2T2, CCDC92, CCNC, CD80, CELA2B, CHRNA3, CLDN7, CSF2RA, DYRK1B, ENO1,
FOS, GATA3, GJB3, GNAS, GOLGB1, GPC1, GPX1, HOXB8, ITCH, ITGA8, KPNA2, LSM14A, NFIB, NPRL3, NTRK2, NUP188, RASA1, REX1BD, RFC2, SLC37A4, TBC1D9, TDRD3, ZNHIT1, ZPBP, ZRSR2,
ZSCAN12, ZSCAN16, ZYX, ZZEF1

Set: CPC001 HA1E 24H-isoeugenitol-10.0
